CPC007 HT29 24H-mls-0226420-10.0
Homo sapiens, Enrichr library LINCS L1000 Chem Pert

Set type: genes differentially expressed after treatment with a drug or compound
Resource: https://clue.io/

Up-regulated or higher (33):
AAGAB, ADH5, AKR1C2, ANK2, ANKRD12, ANO1, AP3S2, API5, ARID4B, ATP1A1, CAST, CD81, CEP57, CLN3, DNAJC9, DOCK9, DSG2, EP300, ERBB3, GFAP, GOLGB1, GPX3, IGHM, IL16, JUN,
MAIP1, MTMR7, NOL3, NOTCH1, OSGIN1, POLD4, PREPL, PTK2B

Down-regulated or lower (38):
- NVL (nuclear VCP like)
- SLC35F2 (solute carrier family 35 member F2)
- KRT31 (keratin 31)
- PTPRC (protein tyrosine phosphatase receptor type C)
- ELSPBP1 (epididymal sperm binding protein 1)
- DNAH17 (dynein axonemal heavy chain 17)
- HAVCR1 (hepatitis A virus cellular receptor 1)
- CLIC1 (CLIC family member 1)
- TIMM9 (translocase of inner mitochondrial membrane 9)
- DOCK6 (dedicator of cytokinesis 6)
- SPDL1 (spindle apparatus coiled-coil protein 1)
- APLNR (apelin receptor)
- CALCRL (calcitonin receptor like receptor)
- YRDC (yrdC N6-threonylcarbamoyltransferase domain containing)
- GPD2 (glycerol-3-phosphate dehydrogenase 2)
- MAPK13 (mitogen-activated protein kinase 13)
- RBCK1 (RANBP2-type and C3HC4-type zinc finger containing 1)
- CHRNA3 (cholinergic receptor nicotinic alpha 3 subunit)
- GINS2 (GINS complex subunit 2)
- CDK16 (cyclin dependent kinase 16)
- C11orf58 (chromosome 11 open reading frame 58)
- LHCGR (luteinizing hormone/choriogonadotropin receptor)
- GNG11 (G protein subunit gamma 11)
- NRL (neural retina leucine zipper)
- ZNF451 (zinc finger protein 451)
- DTX2 (deltex E3 ubiquitin ligase 2)
- ARHGEF6 (Rac/Cdc42 guanine nucleotide exchange factor 6)
- HHLA1 (HHLA1 neighbor of OC90)
- DPF2 (double PHD fingers 2)
- GABBR1 (gamma-aminobutyric acid type B receptor subunit 1)
- NOP14-AS1 (NOP14 antisense RNA 1)
- C2orf68 (chromosome 2 open reading frame 68)
- CTNNA1 (catenin alpha 1)
- NPAS2 (neuronal PAS domain protein 2)
- ASMT (acetylserotonin O-methyltransferase)
- FBXL6 (F-box and leucine rich repeat protein 6)
- CPOX (coproporphyrinogen oxidase)
- MOG (myelin oligodendrocyte glycoprotein)
